Gene list: ADNP_Deficiency - NULL MUTATION_GDS2540_691_mouse_E9 embryos - Heterozygous mutant
Species: Mus musculus (genes given as human orthologs)
Database: Harmonizome dataset GEO Signatures of Differentially Expressed Genes for Gene Perturbations
Study: GDS2540
Link: http://www.ncbi.nlm.nih.gov/geo/query/acc.cgi?acc=GDS2540
Set type: gene perturbation
Association: gene-gene associations by differential expression of gene A following perturbation of gene B
Measurement: gene expression by microarray

Increased expression (265):
UBL7, PCDHB1, PRKAR1B, RNASE2, GADD45G, GABRG3, NEUROD6, TAGLN2, DDX4, KLK3, GDA, PFKP, FRYL, ALOXE3, TMCC2, SYVN1, PON2, RASGRF1, CDC5L, WNT9A, VIRMA, MAPRE3, CAMSAP1, ARHGAP29, C5,
HIBCH, SYPL2, TLE3, CABLES2, MSRB2, YIF1A, MORC1, DLX1, XRCC1, B3GNT9, NAT2, CLDN23, LYPLA2, TUBGCP2, ELP1, TGM1, ERCC6L2, CCL22, AK3, CEBPD, PYGM, MAD2L2, OTOR, VPS4B, FAM227B,
ACSM2A, CAB39, SMARCD3, TLE2, ITGA2B, AZIN1, RAB37, OPTC, MCM3AP, FRZB, SNRNP25, CRMP1, MRPL46, SH3GLB1, C8G, ENY2, SBDS, RAB24, TNMD, NECTIN3, SHH, FBXL15, DGAT1, UEVLD, NAP1L2,
ILDR1, LPIN3, KLK4, ZNF638, ABHD6, ECT2, ASNS, PTPN4, PCDHB8, FYCO1, MARK3, OR5D16, KY, AQR, SGCD, TLR4, GON4L, ADRB1, SCMH1, KCTD17, RILPL2, FAM32A, COMTD1, IMPACT, TCAF2,
GBP3, BABAM2, GNS, MYCBP, FBXO45, CCR1, SYT5, OPLAH, ANKRD54, ARIH2, PON3, PPARA, DNAAF1, TMPRSS4, POU1F1, SYN3, SLC26A4, COPE, OC90, STEAP1, TMEM208, OPRK1, PIP4K2B, CAD, AMPD3,
SLC1A5, ANKRD17, SOCS6, SYCP3, RAX, CSPP1, SIRT4, FAM131B, MMEL1, HSPA1L, MAGED2, ZNF503, GNG11, DLG2, CRELD2, ITSN2, ASTN2, POU4F3, SRSF6, OBP2B, SF3B6, POU2AF1, ERGIC1, SOX18, SLC3A1,
TMEM40, LTF, CBX5, UNC119, PTPRR, POLR1A, PLIN4, MRM1, HNRNPC, DDX3Y, CLDN6, FKBP15, AKT1, ZC3H12A, PRTN3, CNIH3, IGFBP1, PAX1, PRICKLE3, HBS1L, CTLA4, LMX1B, FHIT, RC3H2, DZIP1,
SNX5, CRYGB, NIPSNAP3A, SF3B3, KMT2E, SYNCRIP, RLN1, KCNJ10, PYROXD1, ANGPTL7, HLA-DQB1, GRAP2, KCNJ12, KDM5D, HP1BP3, CLCA1, VPREB1, SULT4A1, CPSF7, DOLK, RRN3, OLIG1, NOTCH2, RRM2, SCARB1,
GPR34, H2AZ2, ME1, CPSF4, HNRNPH3, PRX, SRSF7, PLA1A, MRPS15, HBP1, TGFB3, TTC36, HPCAL1, CD53, STMN4, CIAO2A, TMEM59, NIBAN1, CRIPTO, DDO, TMEM126A, CLDN19, NFE2L3, SLC26A7, TRIL,
CARF, ATP1B4, RPP25, LRPPRC, SLC25A26, ZSWIM7, TMEM134, MBIP, CD163, TAS1R1, DRC1, ARSA, IFNG, CYP11A1, NBEAL2, G6PC1, AMBP, ADRB2, SENP1, KLK7, ITGBL1, SLC2A9, GZMH, CASQ1, ESYT1,
ATF7IP2, DUSP15, SELPLG, TNNT3, PDCD1, CA5B, LRP1B, FUT2, SF3B5, CEP295NL, PIGB, DDX42, RNFT1, LGALS2, CREB3L3

Decreased expression (219):
ABCC3, ABCC6, ADAM10, ADAM20, ADAMTS1, ADAMTS8, ADAP2, ADARB2, ADRA2C, AFM, AICDA, AIF1, AKR1B1, AKR7A2, ALOX5AP, ANKRD61, APLF, APOC2, AS3MT, ATAD1, ATP10A, AUP1, BCR, BEST2, BGN,
BHMT, BRI3, C1QTNF12, C1QTNF3, CCDC70, CCNB1IP1, CCT3, CCT6B, CDHR1, CDK8, CIMIP2A, CLCN1, CMKLR1, CORO1A, COX19, CRYBA2, CSGALNACT1, CST11, CUZD1, CYC1, CYP4F3, CYYR1, DAG1, DMRT1, DPAGT1,
DRAP1, DTD2, EBAG9, ECHDC1, EEF1AKMT1, EGFL6, EGR4, EHHADH, FABP2, FBN1, FERD3L, FGL2, FNTA, FOLR1, GBP2, GIMAP1-GIMAP5, GJB2, GJC3, GK, GKN2, GLIPR2, GNAI3, GSC, GSK3A, GUCA1A,
H3C8, H6PD, HAO1, HAPLN1, HCN2, HDDC2, HMMR, HOXD10, HSD17B11, HTR7, IL21R, IL5RA, INHBA, INTS12, INTS5, IRF5, ITGA6, ITGAM, JMJD1C, KCNU1, KIF3B, KPNA2, KRI1, KRT25, LCORL,
LMAN2, LOC101928761, LOC102288414, LRATD1, LRRC20, LRRC40, LTBP2, MAML1, MED25, MEIG1, MGST2, MOG, MOS, MPI, MPLKIP, MPV17, MRPL28, MRPL50, MUC15, MYOT, NAPA, NCALD, NCAPG, NCBP2, NCF1,
NDUFA10, NKX2-1, NMB, NR0B1, NRIP2, NT5C1B, NTAN1, NTN1, OS9, OXTR, PABPC1, PAH, PARP12, PCSK4, PDE12, PDZK1, PGP, PI15, PITX2, PKHD1L1, PKLR, PLEKHG6, PLET1, PPARGC1B, PRDM9,
PRG2, PROSER2, PROZ, PTK2B, PUS3, RAPGEF4, RBKS, RFC2, RGS6, RHOV, RIOK1, RNASE4, RNF20, RPAP3, RPH3A, RSPH1, RSPH6A, S100A14, SCN5A, SELP, SERPINB8, SH3BP4, SHC3, SLC10A2, SLC24A3,
SLC2A1, SLC2A3, SLCO1C1, SNX15, SPIC, STC1, STK32C, STX19, SULT1E1, SYNPR, TEX12, TFAP2C, THEMIS2, TIMM23, TINAG, TLR1, TMED10, TMED6, TMEM141, TNPO1, TOR1A, TP53I13, TRAT1, TRIM37, TRIM62,
TRMT112, TRPV6, TSLP, TTC33, TULP1, TXLNB, UBE2D4, USP18, UTF1, VAV1, VIPR2, WDR6, WNT2B, YIPF2, YME1L1, ZBTB35, ZHX1, ZNF235, ZNF771
